Organism: Homo sapiens
Source: Harmonizome dataset CMAP Signatures of Differentially Expressed Genes for Small Molecules
Set type: small molecule perturbation
Association: gene-small molecule associations by differential expression of gene following small molecule perturbation
Measurement: gene expression by microarray

Increased expression (97):
A4GALT, ABCD1, ADM, AKAP10, ALOX12P2, ALPK1, AP5Z1, ASB6, ATP7A, BTRC, CA4, CACNA1H, CDK16, CEP164, CFAP44, CLCN2, CLN8, CYP1A1, CYP1B1, DHX34, DICER1, DVL3, DZIP3, EFHC2, EPB41L4B,
FANCA, FBXW12, FGFR1, FKBP10, FZR1, GDPD5, GEM, GFI1, GFPT2, GLS, HMOX1, INPP1, IPO9, IRS2, KANSL1L, KCNK5, KDM8, LOC257152, LOC399491, LOC644450, LRRC14, LRRC37A3, LYPD1, MAN1C1, MC1R,
MICAL3, MID1, MMP15, MRTFA, MZF1, MZT2B, NEUROD1, NOL10, NPFFR1, NR3C1, NT5DC3, PBX2, PHF14, PHKA2, PI4KB, PILRB, PINK1, PLXNA3, POFUT2, PRRG4, PTPN22, RAC3, RBCK1, RNF216, RPGRIP1L,
SAFB2, SBF1, SCAI, SETD1A, SIGLEC15, SLCO1A2, SNAPC2, SOX13, TIMP4, TMT1A, TRAPPC14, USB1, VASH2, VIPR1, WDR62, WIPF1, ZDHHC11, ZNF202, ZNF250, ZNF362, ZNF710, ZNF76

Decreased expression (97):
ABHD17B, ANKFY1, ARB2A, ARID3A, ATP7B, BBS7, BMPR2, BRIP1, CAMTA1, CBX4, CCNT1, CENPQ, CEP97, CGREF1, CHIC2, CHUK, CLCN5, CLK4, COL4A5, CRYBB2P1, CUEDC1, CWF19L1, CXCR4, CYP26A1, DDIT3,
DEPDC1, DRC8, DTX4, EGR3, EIF2S3, EML4, EMSY, ERMAP, EVPL, EXOC5, FKBP5, FOXC1, FPGT, GNA13, GPR87, GSTM1, GTF2I, GTF3C4, H2AC17, HMGB3P1, IGFBP6, IPO8, KAT2B, KCTD20, KIF18A,
KMT5A, LCP1, LMNB1, MANSC1, MAP7D3, MBTPS2, MDM4, MEIS1, MPDU1, MRPL52, NPY1R, NPY5R, NRGN, PDZK1, PHC1, PTCD2, PTPRE, RCBTB1, RESF1, RNF19A, SAMHD1, SCMH1, SCYL2, SLC25A23, SLC31A2,
SMAD7, SNRPF, SNX16, STK16, STXBP2, TAF15, TBCC, TBL1XR1, TET3, TIMM50, TM7SF3, TMEM230, TMOD3, TMUB2, TNRC6B, ULBP2, USP18, ZFP69B, ZNF184, ZNF516, ZNF770, ZNHIT2

Gene set: 5230742-970
